# FUNDC2

Organism: Homo sapiens
Source: Harmonizome dataset CM4AI KOLF21J CRISPRi Gene Perturbation Atlas
Set type: gene perturbation
Association: gene-gene perturbation associations by differential expression of gene A following perturbation of gene B
Measurement: gene expression by RNA-seq

FUN14 domain containing 2.  (NCBI Entrez Gene Database, 65991)

Increased expression (301):
TNFRSF13C GADL1 MYOT PARP10 GDF3 ABO ZNF324 CRYBA4 RASL11A FAM89A TNFAIP3 ENTPD2 CYP2J2 RASSF10 HNF4A NRN1 PRSS3 PLA2G4B GNG3 HSD3B7 SLC11A1 TRIM73 AGBL1 PYGO1 ADAMTS18
H2AC13 PCDHGB7 RIN1 SPMIP5 CBLIF EBI3 NME5 OR2AG1 KCNJ4 PAX7 ACRBP DCAF4L1 CD38 OR10A3 PON1 PCDHB9 ATXN7L2 HES7 HES3 ACVR1C UMOD CD226 LKAAEAR1 MEI1 XCL1
FNDC7 IKZF3 SP5 MYO1G RASSF6 GPD1L HBZ NPIPA8 CRX COL15A1 GNAT2 SFTPB SCNN1G ERAP2 C19orf67 ABCA4 SERF1B TNFAIP6 POSTN RTP2 GSTT2 MAGED4 THSD8 KRT86 SPATA31C2
OR6F1 CYLC2 CYP4F3 MIOX SPATA22 KCND1 IL1R1 NR0B1 S100B STX11 POM121L2 BNC1 PRRT1B C17orf113 SMIM45 TEX13D ITPRID1 ERFE HJV TTLL13 CLDN14 AANAT MGAM NHLRC4 HAPLN2
FAM178B ZNF99 ARHGDIB SYCP1 SIX2 TMPRSS11A HRH4 UPK3A CFAP74 CEMP1 SCGN HCRTR1 TBX22 TAS2R30 LOC124909439 COL6A6 CALCA GOLGA6L4 AGT CYP2F1 PCDHB15 DMP1 GDA PRB2 KLHL33
CAPN14 CD163 MAGEC3 VTCN1 TRIM7 ETNPPL AQP7 TSLP CXCR4 CCDC74B HSPA1L TLL1 INHA GOLGA6B RSPH10B2 DQX1 SUPT20HL1 ALOX15B PRSS51 P2RX7 PMP2 HP LRRC24 PCDHGB2 GNA15
OR56A1 OR56A3 ADAM7 NPFFR1 PSG8 CD28 OR13G1 C1orf105 NMBR BHMT ESPNL CNR2 ACSS1 PLA2G5 LHX2 OTOP1 GDPD5 HTR1E HSD17B1 COX6A2 SERPINA6 KISS1 IGF2 UTS2B EPHA10
CALR3 ITGB3 ZNF837 DNAJB7 GPR179 LAMP3 NAT16 GALNT15 MAPK8IP2 GPR17 ANGPTL4 KCNH3 BIN2 CIB4 CCDC166 SLC22A5 SPDYE2B GLRA1 TMPRSS15 ZNF319 MYOZ1 CHRDL2 ASCL5 KCNJ10 ZNF648
OR56B1 DKK2 C2CD2L TMEM86B MMP3 LRRC74A CRYGS PRSS35 PRADC1 SEC14L6 ACTRT3 FTCD RIMS4 SRRM2 RCAN3 SPDYE17 TNRC6A COPRS SLC2A3 SPTSSB FNTB HSBP1 MCTP2 CNIH3 CYP20A1
PSMG2 GFM2 DACT3 RHBDL2 LPAR6 DHDH HRH3 KCNB1 NRG2 SPATC1 NEURL2 SNRPA ANKZF1 G0S2 H3C4 TMEM236 DDI2 PHYHIPL JSRP1 PSORS1C1 SEMA3A PGRMC1 SMC5 MYCBP ARHGEF5
ZNF239 EEPD1 TRMT2B PTPN2 UGT8 AIFM2 ADAM33 IL17D PSMG3 HPRT1 NUTM1 SCTR APPL2 HSDL2 GRIA4 TIMM29 PCDHB2 COMMD1 RNGTT BRME1 C22orf39 TRAPPC13 RRBP1 AQP11 TMBIM6
ZSCAN32 POM121 IFITM2 CMTR2 TBC1D22A WRN WFIKKN1 SMIM1 ZNF428 EPHB1 CPNE3 PIM2 CCDC88A STRADA SQSTM1 PSMD13 C1QL1 N4BP1 MIPEP ZNF699 MMP23B KLHL15 HAPSTR1 CRABP1 COX17
LAMC3

Decreased expression (143):
- NLRC4 (NLR family CARD domain containing 4)
- COLQ (collagen like tail subunit of asymmetric acetylcholinesterase)
- RELT (RELT TNF receptor)
- PLIN5 (perilipin 5)
- RASIP1 (Ras interacting protein 1)
- TSACC (TSSK6 activating cochaperone)
- HBQ1 (hemoglobin subunit theta 1)
- FLT4 (fms related receptor tyrosine kinase 4)
- BLOC1S3 (biogenesis of lysosomal organelles complex 1 subunit 3)
- CSNK2A3 (casein kinase 2 alpha 3)
- CRIP2 (cysteine rich protein 2)
- OXCT2 (3-oxoacid CoA-transferase 2)
- CYP2C18 (cytochrome P450 family 2 subfamily C member 18)
- MYORG (myogenesis regulating glycosidase)
- CLC (Charcot-Leyden crystal galectin)
- CERCAM (cerebral endothelial cell adhesion molecule)
- ZNF365 (zinc finger protein 365)
- F13A1 (coagulation factor XIII A chain)
- CLPSL1 (colipase like 1)
- OVOL1 (ovo like transcriptional repressor 1)
- CHP2 (calcineurin like EF-hand protein 2)
- NLRP7 (NLR family pyrin domain containing 7)
- GLB1L (galactosidase beta 1 like)
- NLRC5 (NLR family CARD domain containing 5)
- RAB24 (RAB24, member RAS oncogene family)
- CD164L2 (CD164 molecule like 2)
- CGREF1 (cell growth regulator with EF-hand domain 1)
- RPGRIP1 (RPGR interacting protein 1)
- MYH15 (myosin heavy chain 15)
- OAF (out at first homolog)
- CCNA1 (cyclin A1)
- PGLYRP1 (peptidoglycan recognition protein 1)
- NPIPB4 (nuclear pore complex interacting protein family member B4)
- LRRC26 (leucine rich repeat containing 26)
- KIFC2 (kinesin family member C2)
- PCDHA5 (protocadherin alpha 5)
- DNAJC12 (DnaJ heat shock protein family (Hsp40) member C12)
- B3GALT4 (beta-1,3-galactosyltransferase 4)
- H1-1 (H1.1 linker histone, cluster member)
- ASPN (asporin)
- SSC5D (scavenger receptor cysteine rich family member with 5 domains)
- IMPG2 (interphotoreceptor matrix proteoglycan 2)
- DCDC2B (doublecortin domain containing 2B)
- SHLD3 (shieldin complex subunit 3)
- ZGLP1 (zinc finger GATA like protein 1)
- HDAC6 (histone deacetylase 6)
- ZNF79 (zinc finger protein 79)
- CLIC6 (CLIC family member 6)
- STAT5A (signal transducer and activator of transcription 5A)
- TSLIG3C (tRNA splicing ligase complex subunit 3C)
- ZNF599 (zinc finger protein 599)
- DAG1 (dystroglycan 1)
- MORF4L1 (mortality factor 4 like 1)
- NLE1 (notchless homolog 1)
- CD82 (CD82 molecule)
- INTS6 (integrator complex subunit 6)
- RMI1 (RecQ mediated genome instability 1)
- CXCL5 (C-X-C motif chemokine ligand 5)
- DCAF16 (DDB1 and CUL4 associated factor 16)
- UTP4 (UTP4 small subunit processome component)
- FUZ (fuzzy planar cell polarity protein)
- PPFIA1 (PPFI scaffold protein A1)
- VTA1 (vesicle trafficking 1)
- LRTM1 (leucine rich repeat transmembrane protein 1)
- DUSP19 (dual specificity phosphatase 19)
- FUNDC2 (FUN14 domain containing 2)
- ENTPD5 (ectonucleoside triphosphate diphosphohydrolase 5)
- HDGFL2 (HDGF like 2)
- PARP9 (poly(ADP-ribose) polymerase family member 9)
- ABITRAM (actin binding transcription modulator)
- PAMR1 (peptidase domain containing associated with muscle regeneration 1)
- MKX (mohawk homeobox)
- PTPRB (protein tyrosine phosphatase receptor type B)
- GADD45B (growth arrest and DNA damage inducible beta)
- DOLK (dolichol kinase)
- INPP5E (inositol polyphosphate-5-phosphatase E)
- TRNAU1AP (tRNA selenocysteine 1 associated protein 1)
- MATN4 (matrilin 4)
- BTN3A1 (butyrophilin subfamily 3 member A1)
- INTS11 (integrator complex subunit 11)
- ARPC2 (actin related protein 2/3 complex subunit 2)
- ZNF281 (zinc finger protein 281)
- TMEM11 (transmembrane protein 11)
- RIMS1 (regulating synaptic membrane exocytosis 1)
- OGFRL1 (opioid growth factor receptor like 1)
- MAPKAPK2 (MAPK activated protein kinase 2)
- MED1 (mediator complex subunit 1)
- SUPT16H (SPT16 homolog, facilitates chromatin remodeling subunit)
- FADS3 (fatty acid desaturase 3)
- TMEM53 (transmembrane protein 53)
- CBX2 (chromobox 2)
- FKTN (fukutin)
- RGS12 (regulator of G protein signaling 12)
- MED18 (mediator complex subunit 18)
- C1orf35 (chromosome 1 open reading frame 35)
- ZNF777 (zinc finger protein 777)
- DNAJC25 (DnaJ heat shock protein family (Hsp40) member C25)
- ZNF430 (zinc finger protein 430)
- CRYBG2 (crystallin beta-gamma domain containing 2)
- NXF1 (nuclear RNA export factor 1)
- AGGF1 (angiogenic factor with G-patch and FHA domains 1)
- LSM1 (LSM1 homolog, mRNA degradation associated)
- PCYT2 (phosphate cytidylyltransferase 2, ethanolamine)
- MRPL22 (mitochondrial ribosomal protein L22)
- PPP1R7 (protein phosphatase 1 regulatory subunit 7)
- CCDC171 (coiled-coil domain containing 171)
- ZCCHC17 (zinc finger CCHC-type containing 17)
- EIF1 (eukaryotic translation initiation factor 1)
- SERINC1 (serine incorporator 1)
- RTL6 (retrotransposon Gag like 6)
- BNC2 (basonuclin zinc finger protein 2)
- CENPL (centromere protein L)
- SLC16A2 (solute carrier family 16 member 2)
- CPEB1 (cytoplasmic polyadenylation element binding protein 1)
- GNB3 (G protein subunit beta 3)
- USP19 (ubiquitin specific peptidase 19)
- PTPRO (protein tyrosine phosphatase receptor type O)
- SPDYE2 (speedy/RINGO cell cycle regulator family member E2)
- NEK10 (NIMA related kinase 10)
- IL20RB (interleukin 20 receptor subunit beta)
- MNS1 (meiosis specific nuclear structural 1)
- PDPR (pyruvate dehydrogenase phosphatase regulatory subunit)
- SNRPD1 (small nuclear ribonucleoprotein D1 polypeptide)
- CAMK4 (calcium/calmodulin dependent protein kinase IV)
- CIAO2B (cytosolic iron-sulfur assembly component 2B)
- UTRN (utrophin)
- ATXN3 (ataxin 3)
- UBR3 (ubiquitin protein ligase E3 component n-recognin 3)
- SYAP1 (synapse associated protein 1)
- CPNE4 (copine 4)
- DDB1 (damage specific DNA binding protein 1)
- PAF1 (PAF1 component of Paf1/RNA polymerase II complex)
- MGAT4C (MGAT4 family member C)
- HEATR5B (HEAT repeat containing 5B)
- GOLGA8A (golgin A8 family member A)
- ERN1 (endoplasmic reticulum to nucleus signaling 1)
- USP48 (ubiquitin specific peptidase 48)
- UBE2W (ubiquitin conjugating enzyme E2 W)
- EZH1 (enhancer of zeste 1 polycomb repressive complex 2 subunit)
- NCK1 (NCK adaptor protein 1)
- STK32A (serine/threonine kinase 32A)
- PYROXD2 (pyridine nucleotide-disulphide oxidoreductase domain 2)
- CTNNB1 (catenin beta 1)
